# CPC014 MCF7 24H-BRD-U51951544-10.0

Organism: Homo sapiens
Source: Enrichr library LINCS L1000 Chem Pert
Set type: genes differentially expressed after treatment with a drug or compound
Resource: https://clue.io/

Up-regulated or higher (127):
ABCE1, ACAA2, ACSL5, ADARB1, ADCY9, AGER, ALDH3A2, ALOX5AP, APOA1, ARHGAP19, ARHGAP22, ASAP3, ATP2B1, BBIP1, BTD, C2CD2L, CAPN10, CBLL1, CCL17, CDKN2A, CEP68, CHD8, CILP, CLU, CMAS,
CNPPD1, COCH, COL4A3, COPE, COPZ1, CREB1, CTNNA1, CXCR5, CYP1A2, DBP, DICER1, DLGAP1, DOCK6, DOCK9, DPT, DTX2, ECPAS, EID1, EIF3J, EIF5A, ENSA, EPS8L2, ERBIN, FOXM1, FPR2,
GSTK1, GYG2, HACL2, HAX1, HBB, HBS1L, HNRNPA3, HSPA13, HSPG2, HTR3A, HUNK, HUS1, ID4, IDH2, IDH3B, IDH3G, IER3IP1, IFI44L, IFNW1, IFT122, IGF2R, IGFALS, IKBKB, IL22RA1, IMPG1,
ITCH, ITGAE, JUND, KCNJ3, KIAA0319L, KNL1, LINC00574, LMF2, MIA2, MPP3, MSX1, MTCL1, MTCL2, MVB12B, NABP1, NEU2, NOP14-AS1, NOS2, NOTCH2, NPAS1, NPAS2, NQO2, NR3C1, NTRK2, P2RY2,
PBX1, PLEKHH3, PMEPA1, PPAN, PPFIBP2, PPIA, PPID, PPP2R5D, PRDM5, PRDM9, PRPF18, PTMA, PTN, RADX, RBCK1, SNHG32, SPIDR, SYNRG, TAF1D, TBC1D1, TCF12, TGFB2, ULK2, UNC93B1, WFDC8,
ZFAND5, ZNF512B

Down-regulated or lower (170):
ABCG1 ABO ACAT1 ACRV1 ACTB ACTC1 ACTG1 ADCK2 AGRP AKAP13 ALDOC ANKRD36BP2 ANXA11 ANXA5 AOAH AP1S2 APOBR ARFIP2 ARG2 ARHGAP25 ARHGAP28 ARID5B ARIH2 ARSL ASB1
ASIC2 ASMT ATP6V0D1 ATP6V1D ATP9A ATPAF2 AVPR1A B3GALNT1 B3GAT3 B4GALT1 BABAM2 BAD BIN3-IT1 BSPRY CA12 CALM1 CASKIN2 CASP3 CAT CCHCR1 CCL5 CCND3 CCNL1 CCNT2 CD163
CD180 CD2BP2 CD3G CD4 CD47 CD86 CDH1 CDK9 CENPM CEP104 CEP135 CEP85 CES3 CHMP6 CIITA CMKLR1 CNOT4 CNTLN CPD CTSF DAP DAXX DCLK2 DDX19A DECR1
DEFB1 DEGS1 DENND3 DHX9 DLEU1 DNAJA3 DNALI1 DR1 DUSP3 DYNLL1 DYSF EDNRB EEF1D EGFR EGR4 EHMT1 ELAVL1 ELF5 EML3 ENTREP3 EPHA3 FAM13A FAM163A FAM186A FAM193A
FAP FBRS FBXO11 FBXO46 FCRL2 FEZ2 FGF20 FGFR2 FKBP4 FLNB FOXC2 FTCD FUBP1 FUBP3 GALNT11 GAPDH GFI1B GGA1 GGTLC2 GIP GJB1 GNAL GNPDA1 GPATCH2 GPD2
GPX7 GRIK1 GYG2 HAND2 HIKESHI HLTF HROB HTATSF1 ICAM3 IFNA2 IGFBP3 INPP1 ISOC1 ITGB3BP JADE2 JMJD6 KLF9 LIPA MAP2K5 MAPK13 MNAT1 MYL9 NNT NUSAP1 OXA1L
OXCT1 PHGDH PPIL2 PRB1 RAB3GAP1 RPN1 RTL10 SGCB SLF2 SMNDC1 SORBS3 SPAG7 STAT5B TIMP2 TMCO1 TMEM97 TSPAN3 UBE2J1 USP14 ZNF586
